Organism: Homo sapiens
Source: Enrichr library LINCS L1000 Chem Pert
Set type: genes differentially expressed after treatment with a drug or compound
Resource: https://clue.io/

Up-regulated or higher (48):
NR0B2, AKAP13, GABBR2, FOXRED2, KAZALD1, RRP8, RNF34, TNK2, CCND3, LIN7A, RPA1, KLHL9, SLC27A3, ALOX5AP, PSMD10, PRKAG2, CTTN, DMWD, KRT4, BRD3OS, ADH5, EDEM1, H2BC8, DTL, SNCA,
REEP4, BTF3P11, INVS, CTBP2, ERLIN1, FLNA, ASCL1, CDHR1, B4GALT1, OSM, RBM15B, HUS1, PTK2B, DNMT3L, MVB12B, ADK, MLEC, NPEPL1, ASRGL1, RREB1, CACNB2, AKR1C1, CBLL1

Down-regulated or lower (33):
ARHGAP28 ARHGAP33 ASGR2 ASMT ATP2B4 C6orf62 CLEC7A CLN3 COL10A1 COL11A1 CPNE6 DFFB EGFR EIF5A ERN1 GBE1 GNAI3 IFRD1 KIFBP PLEKHH3 ZNF395 ZNF839 ZNF84 ZNF93 ZNHIT1
ZNRF4 ZP2 ZPBP ZRSR2 ZSCAN12 ZSCAN16 ZYX ZZEF1

Gene set: CPC016 NPC 24H-bromocriptine mesylate-10.0
